Gene set: CRCGN010_HEPG2_24H:C14
Species: Homo sapiens
Database: Harmonizome dataset Carcinogenome Chemical Perturbation Carcinogenicity Signatures
Description: methylethylketoxime 19.8 um perturbation at 24 h in HEPG2 (Carcinogenome)
Set type: small molecule perturbation
Association: gene-small molecule perturbation associations by differential expression of gene following small molecule perturbation
Measurement: gene expression by L1000 assay

Increased expression (38):
- CHMP6 (charged multivesicular body protein 6)
- MAP7 (microtubule associated protein 7)
- SYNE2 (spectrin repeat containing nuclear envelope protein 2)
- CCDC92 (coiled-coil domain containing 92)
- DHX29 (DExH-box helicase 29)
- FOXO4 (forkhead box O4)
- ATP11B (ATPase phospholipid transporting 11B (putative))
- CBR3 (carbonyl reductase 3)
- IKBKE (inhibitor of nuclear factor kappa B kinase subunit epsilon)
- HERC6 (HECT and RLD domain containing E3 ubiquitin protein ligase family member 6)
- EGF (epidermal growth factor)
- SPTLC2 (serine palmitoyltransferase long chain base subunit 2)
- MAMLD1 (mastermind like domain containing 1)
- C2CD2 (C2 calcium dependent domain containing 2)
- CYCS (cytochrome c, somatic)
- NUDT9 (nudix hydrolase 9)
- CEMIP2 (cell migration inducing hyaluronidase 2)
- NFATC4 (nuclear factor of activated T cells 4)
- CHN1 (chimerin 1)
- NLGN3 (neuroligin 3)
- FAM110D (family with sequence similarity 110 member D)
- TCF15 (transcription factor 15)
- JADE2 (jade family PHD finger 2)
- HSPA8 (heat shock protein family A (Hsp70) member 8)
- CYP2A13 (cytochrome P450 family 2 subfamily A member 13)
- DKKL1 (dickkopf like acrosomal protein 1)
- ZNF646 (zinc finger protein 646)
- CHST8 (carbohydrate sulfotransferase 8)
- MYOG (myogenin)
- HOXB3 (homeobox B3)
- ABHD6 (abhydrolase domain containing 6, acylglycerol lipase)
- LPAR2 (lysophosphatidic acid receptor 2)
- HLA-DRA (major histocompatibility complex, class II, DR alpha)
- INTS3 (integrator complex subunit 3)
- PMM2 (phosphomannomutase 2)
- RCE1 (Ras converting CAAX endopeptidase 1)
- CLCC1 (chloride channel CLIC like 1)
- ROBO3 (roundabout guidance receptor 3)

Decreased expression (29):
ST6GALNAC2, ELAC2, COG2, FBXL12, CNDP2, DSG2, ITFG1, MRPS2, LSM5, CDC20, ZNF586, TSPAN4, CCNB1, STUB1, HERPUD1, FGFR4, NRIP1, GDF15, TLCD3A, TLR4, OXA1L, IFT25, GNAS, MLPH, MAPK13,
NGRN, CHIC2, HAT1, TCEAL4
